Organism: Homo sapiens
Source: Enrichr library MCF7 Perturbations from GEO
Set type: genes differentially expressed in MCF7 cells after a perturbation
Resource: http://www.ncbi.nlm.nih.gov/geo/

Up-regulated or higher (208):
FLNA TBK1 EGR3 TPT1 RPL23A ATF4 ZFP36 RNF139 DBNDD1 SOWAHC MCL1 AQP3 LONRF2 HMGN1 ZFP36L2 NRAS GDF15 S100A10 RPL39 PMEPA1 EEIG2 EIF2D WEE1 IER3 RAB10
TIPARP ZDHHC20 SERTAD1 FOS CSRNP1 VMP1 IRF2BPL PTP4A1 CSRP1 HIF1A FOXA1 COX6C AZIN1 ZYX ACTN4 CEBPB EDN1 IRX3 EEF1G TMEM88 EIF4H IER5L RPL13 TUBA1B ETF1
BASP1 UBL3 RPN1 EPPK1 KLF10 KLF6 AREG MAPK6 MAFF PRKAR1A CCN1 MT-ND3 HNRNPA1P10 RASD1 NRIP1 EIF3E EGR1 PLK2 CKS2 DDX21 FOSB UGCG MYL12A YTHDF1 CBX4
EEF1A1 NACA4P TFF1 CLK2 PTMAP5 PHLDA2 ARF4 JUND HNRNPH1 TOB1 PHLDA1 TMSB4X EPCAM PNRC1 HES1 PDCD10 CCDC152 RPL26 ID3 INSIG1 DNAJB1 EGR4 HMGB1 NPM1 MAFK
LOC100288985 MYL12B KDM6B EGR2 HERPUD1 RPL28 KRT18 SRSF5 HMGN2 RPS14P3 MIR21 ATP5F1E TNFRSF12A PEDS1 UBC HSP90AB1 PPP1R15B SRSF2 YWHAZ EPHA2 MYC BAMBI EIF4A1 SIK1 MARCKSL1
CXCR4 FTH1P5 CTDSP1 EIF1 NAB2 DDIT3 DCAF6 UGDH NR4A2 TAF7 IER5 MIR22HG RPS6 MT-CO1 DUSP5 KLF4 ACTB NR4A3 ATP1B1 RHOB F2RL1 BHLHE40 JUNB ODC1 ID1
PIM3 NCOA7 S100A16 GEM RPS13 SLC38A2 JUN CALM2 DDX5 DUSP4 MORF4L2 ACTG1 PARD6B EEF1A1P9 MYADM MT-CO2 RPSA H3-3B TSPAN13 MRFAP1 DHX15 NDUFAB1 DSP HOMER1 MT-ND2
NR4A1 ERRFI1 HEBP2 CFL1 CRABP2 TUFT1 DOK7 RARS1 ZNF217 PTRH2 ANXA2P2 HNRNPK TRIB1 RPS18 MIF TRA2B DKK1 CACNG4 RPL7A GATA3 SMIM26 RND3 RPS15A BZW1 ZNF331
MT-ND4 SLC25A5 RPS20 BAG3 DUSP1 RPLP0 VCL IER2

Down-regulated or lower (392):
AARS1, ACADVL, ADAR, AGR2, ALG8, AMIGO2, ANAPC5, ANP32B, AP1G2, AP2M1, AP2S1, APEX1, APOD, ARMCX6, ARPC1A, ARPC1B, ASS1, ATIC, ATOX1, ATP5ME, ATP5MJ, ATP5MK, ATP5PF, ATP6AP1, ATP6V0D1,
ATP6V1E1, ATP6V1F, ATRAID, AUP1, B2M, BACC1, BANF1, BCAP31, BCAS2, BCAS3, BEX3, BOLA2, BSG, CCDC47, CCNI, CCNL2, CCT4, CD63, CDC25B, CDIPT, CDK4, CDK5RAP3, CEACAM5, CENPW, CEP15,
CHCHD2, CHCHD3, CLDN3, CLIC1, CLIC3, CLTA, CMBL, CMC2, CNPY2, COA4, COPE, COX4I1, COX5A, COX5B, COX6A1, COX6B1, COX7B, COX7C, COX8A, COXFA4, CS, CSE1L, CST3, CTSA, CTSD,
CTSH, CUTA, CXXC5, CYB561, CYBC1, CYC1, DAD1, DAP3, DAZAP1, DBI, DCTN3, DCTN6, DDR1, DDX39B, DDX41, DENND10P1, DMTF1, DYNC1I2, DYNC2I2, DYNLL1, ECHS1, EDF1, EEF1A2, EEF1D, EFHD1,
EIF2B1, EIF3CL, EIF3G, EIF3H, EIF3I, EIF3K, EIF3L, EMC3, EMP2, EOLA2, ERBB3, ERP29, ETFA, ETFB, EVL, EXOC1, F8A1, FADS1, FAM217B, FAM50A, FAU, FBL, FDFT1, FIS1, FUCA2,
G6PD, GABARAP, GABARAPL2, GANAB, GGCT, GLA, GNG5, GPI, GPX4, GRN, GTF2IRD1, GUSB, H2AC19, H2AJ, H2AZ1, H2BC12, H2BC21, H2BC5, H2BC8, H4C3, HADHB, HARS2, HAX1, HDAC1, HEATR6,
HINT1, HSBP1, HSPA1B, HSPA8, IARS1, IARS2, IFITM1, IFITM2, IFITM3, ISCU, ISG15, ITGAE, JTB, KARS1, KLHDC2, KPNA2, LAMA5, LAMP1, LAMTOR1, LDHA, LDOC1, LETMD1, LGALS1, LINC00052, LOC100272216,
LOC100507625, LOC399491, LOC645722, LPCAT1, LSM2, LSM3, LY6E, MAF1, MAGED1, MAGED2, MANF, MCCC1, MDH2, METRNL, MIEN1, MIR1244-3, MLPH, MRPL3, MRPL33, MRPL53, MRPS14, MRPS21, MRPS23, MRPS24, MT-ATP6,
MT-CO3, MT1HL1, MUC1, MYO5C, MZT2A, NAA38, NAGK, NBPF1, NBPF15, NDUFA1, NDUFA12, NDUFA13, NDUFB10, NDUFB11, NDUFB4, NDUFB5, NDUFB9, NDUFS2, NDUFV1, NELFCD, NELFE, NEU1, NFKBIA, NHP2, NICOL1,
NME1, NME1-NME2, NME4, NOP10, NPDC1, NPIPA1, NPIPB5, NSA2, NSMCE1, NSUN5, NSUN5P1, NSUN5P2, NUP85, OST4, PARK7, PDZD11, PFDN5, PFN1, PGAM1, PHB2, PI4KAP1, PIAS3, PIGP, PILRB, PKD1P1,
PKM, PLK1, PLP2, PMS2P9, POLD2, POLR2G, POLR2J, POP5, POR, PPDPF, PPT1, PRDX2, PRDX4, PRPF8, PRR11, PRR13, PRXL2A, PSAP, PSMA1, PSMA6, PSMA7, PSMB4, PSMB5, PSMC1, PSMC5,
PSMD14, PSMD4, PSMD8, PSME1, PSME2, PSMG2, PTTG1, QARS, RAD23A, RAN, RASEF, RGL2, RMI2, RMND1, RNASEK, RNF149, RNF167, RPA3, RPL11, RPL12, RPL17, RPL21, RPL31, RPL32, RPL36,
RPL8, RPL9, RPN2, RPS25, RPS5, RPS9, RRAGA, SAC3D1, SAPCD2, SCUBE2, SDHA, SDHAP1, SEC13, SELENOS, SERPINA3, SF3B5, SH3BGRL, SHISA5, SLC2A10, SLC35B2, SLC4A2, SNHG19, SNHG6, SNHG8, SNORD104,
SNRNP25, SNRPA, SNRPD2, SNRPG, SPAG5, SPCS1, SPDEF, SPINT2, SPPL2A, SRSF9, SSR4, ST6GALNAC2, STARD10, STRA13, STX16, SULF2, SULT1A4, SUPT4H1, SURF1, SURF4, SYAP1, SYNGR2, SYTL1, TALDO1, TATDN1,
TBC1D3H, TBCB, TCEAL3, TFF3, TIMMDC1, TIMP1, TMA7, TMBIM6, TMEM106C, TMEM147, TMEM183BP, TMEM205, TMSB10, TOMM7, TPBG, TPD52L1, TPI1, TPX2, TRMT112, TSTD1, TUBA1A, TUBB, TUFM, TXNIP, UBA52,
UCP2, UFC1, UQCRC1, UQCRH, USP32, UXT, VAMP8, VAT1, VDAC2, VOPP1, VPS28, WASH3P, WASH7P, WDR83OS, XPO1, YPEL3, ZCRB1

Gene list: epidermalgrowthfactor GSE57547 mcf7:175
Study: GSE57547
